Organism: Homo sapiens
Source: Enrichr library RNAseq Automatic GEO Signatures Human
Set type: genes differentially expressed between conditions of a GEO RNA-seq study

Up-regulated or higher (250):
TMEM116, NIPSNAP3A, COX10, C8orf33, LRRC75A, TEX261, C11orf68, POU4F3, SMOX, CYP1B1, CLN6, COQ8A, RELB, UBQLN4, TMEM143, DDIT3, ABCC10, AFG3L1P, GATD1, RP11-176H8.1, DUSP1, ALDH3B1, ZNF493, KYAT3, TTC31,
IP6K2, C20orf96, HADH, CTH, CUTC, ARC, SLC6A9, PCK2, PPP1R15A, RPS28P7, SQSTM1, TRAF1, GPT2, ZNF512, BET1L, ZFYVE27, PYCR1, TBX19, TNPO2, C19orf25, DNPH1, DCAF4L1, ZNF75A, ID2, MAGOHB,
ZCCHC3, DEDD2, NGF, SLC7A5, H2AC19, SLC20A2, TSC22D3, HEXA, SLC3A2, UBOX5, NR4A1, TXNIP, MAFF, RNF44, MMP24OS, RPS14, DNAJB2, TMEM42, DDIT4, CD55, TBX15, DDX39B, KLHL24, PDRG1, DNPEP,
URM1, PLEKHJ1, MANBA, ATP6V0A1, KISS1, GS1-259H13.13, SLC1A5, DNMT3B, CRADD, GABARAPL1, PEA15, RSRP1, GADD45B, COQ6, SLC36A1, RP5-1052I5.2, USP4, INPP5K, BCAS3, P3H2, BCL2L2, GBA1LP, ADIPOR1, AARS1, CCN1,
CFAP68, ENTPD4, ERN1, ST3GAL3, SAE1, CPA4, UPF1, RND3, ST7L, POPDC2, SGK1, TMEM254, CHAC1, DHRS11, AUH, UPP1, TRIM68, CYB561A3, TCTA, DIPK1B, FOS, SLC35H1, MARS1, MIEN1, RPP25L,
PTBP2, PGAP3, CITED2, FMC1, ESD, MSRB3, SELPLG, TIMM23B, PSAT1, DMTF1, ZNF473, PLK2, ASNS, KDM3A, CSRNP1, MSANTD3-TMEFF1, CCR6, IVNS1ABP, DCAKD, BAAT, GRHPR, BAG1, C22orf39, C19orf48P, RFTN2,
RASSF1, ST6GAL1, COL8A1, RP1-95L4.4, DKK1, AC024560.3, CTF1, MYC, SESN2, GADD45A, MXI1, MORN4, COA1, AP3S2, CNTF, ARHGAP40, EZH1, VAMP2, ZNF738, MMS19, PTK6, RXRB, MT1E, JRK, MYEOV,
HHAT, PDPR, HMOX1, TMEM129, ADAMTS1, NR1H3, DUSP5, GPR83, G6PC3, TMPPE, THOC5, MT1X, DCAF4, ARFGAP2, SLC13A3, BRF2, SLC35F3, TREX1, CH507-42P11.8, JDP2, ADM, SERPINE1, SH2B1, LETMD1, TINAGL1,
ATF3, EYA3, KHNYN, TMEM218, PTPRM, IFI27L1, GUCA1B, TTC14, CYB561D1, UBBP4, TMEM80, ABHD14B, TPRA1, EGR1, KLHL21, TRIB3, SAA1, H2BC21, PTPMT1, KCTD2, ZNG1B, CSTPP1, ZSCAN32, AKR1A1, AP5Z1,
GGT5, FAM53C, DNAJC25, ATF4, FLVCR1, FOSB, RAP1GAP2, AGBL5, ENOSF1, TRMT11, RP11-831H9.11, KLF11, HERPUD1, NAT9, SAA2, NCBP2AS2, MAP3K14, WDR6, AC090498.1, MT2A, CORIN, NSUN5P2, HMGB2, CCNG1, GPRC5A

Down-regulated or lower (250):
AC006538.4 ACSL5 AHCYL1 ANKLE2 ANKRD26 ANXA3 AP1B1 ARHGAP18 ARL4A ARLN BAG2 BASP1 BAZ1A BCAP29 BCL2A1 BUB1 C3 C9orf40 CABLES2 CACYBP CAPN2 CAPZA1 CARD6 CCL2 CCT2
CCZ1 CDCP1 CENPU CEP164 CEP20 CEP250 CEP290 CFL2 CHORDC1 CHRAC1 CLGN CNOT10 COG5 COL5A1 COX11 CS CTNNAL1 CTSC CUL3 CXCL8 DDB2 DLD DLEU1 DLGAP5 DNAJA2
DNAJC1 DNAJC7 DTD2 DUSP6 DUXAP9 E2F5 EFL1 EIF3H EIF4G3 EIF5B ERLIN1 ERP44 EVI2A EVI2B EVPL EXO1 EXOC6 FAM111B FASTKD2 FERRY3 FMNL1 FMNL2 FRA10AC1 GALNT2 GNG11
GRK3 GRSF1 GUF1 H1-0 HERC6 HHLA1 HKDC1 HMMR HNRNPD HNRNPU HNRNPUL2 HOOK3 HPS5 HSPA4L IDE IGF2BP2 IKBIP IL1B IL6 IPO8 IWS1 KANK2 KDM1A KIAA0586 KIAA1586
KIF15 KIF20B KIF4A KLHL23 KNTC1 KRT80 LAMB1 LARS1 LEO1 LMNB1 LONP2 LPCAT3 LTV1 MAP3K13 MCAM MCM10 MCM3 MICALL1 MIS18BP1 MLKL MMP14 MOB4 MORC4 MPHOSPH10 MPRIP
MRE11 MRPS10 MSANTD3 MTBP MTDH MTFR1 MYH9 MYOF NAA15 NARS1 NASP NCAPG2 NDC80 NEMF NEMP2 NFATC2IP NFIX NGLY1 NLN NMD3 NRDE2 NSMCE4A NSUN2 NSUN6 NUFIP1
NUP88 ODF2L OFD1 OTUB2 P4HA1 PCNA PCNT PDE8A PDS5B PEX3 PLAU PNMA1 PNPT1 PPP1R9B PRPF40A PTPN12 PTX3 PUS7L PYGL RAB15 RAD18 RAD50 RALB RANBP6 RAP1GDS1
RBBP5 RBM41 RFTN1 RIPK1 RNF20 RPAP2 RPAP3 RRBP1 RTF1 SAFB2 SEPTIN10 SFR1 SGO2 SLC25A32 SLC4A1AP SLTM SMARCA1 SMARCA5 SMC2 SNX14 SOS2 SP100 SP140 SP140L SPC25
SPTLC3 SRBD1 SRPK1 SSX2IP ST13 STAMBPL1 STAT1 STX2 SUMO1 SUZ12 SVIL SYNPO TAOK3 TASOR TCEAL3 TDRD7 TFPI2 THAP5 TLN1 TMCC3 TMED7 TMEM33 TNC TNFAIP2 TOMM34
TP53RK TPCN1 TPR TRA2A TRA2B TRAPPC6B TRAPPC8 TSR1 TTLL5 TUBD1 TXNDC9 UACA UBA2 UBP1 UCHL3 UCHL5 URI1 USP25 USP33 USP48 VRK1 WDR75 YEATS4 ZC3H15 ZWILCH

Gene list: Investigation Tra2 Protein-Dependent Iclip GSE59335 1
Study: GSE59335
